Organism: Homo sapiens
Source: Enrichr library SysMyo Muscle Gene Sets
Set type: genes differentially expressed in disease samples or models against controls
Resource: http://sys-myo.rhcloud.com/

Up-regulated or higher (136):
- NPTX2 (neuronal pentraxin 2)
- PPRC1 (PPARG related coactivator 1)
- AAK1 (AP2 associated kinase 1)
- PCSK5 (proprotein convertase subtilisin/kexin type 5)
- DYNLT1 (dynein light chain Tctex-type 1)
- PBDC1 (polysaccharide biosynthesis domain containing 1)
- SOCS7 (suppressor of cytokine signaling 7)
- CTR9 (CTR9 component of Paf1/RNA polymerase II complex)
- KIAA0232 (KIAA0232)
- CDKN1A (cyclin dependent kinase inhibitor 1A)
- TMEM108-AS1 (TMEM108 antisense RNA 1)
- TTTY15 (testis expressed transcript, Y-linked 15)
- ZCCHC2 (zinc finger CCHC-type containing 2)
- ATOH8 (atonal bHLH transcription factor 8)
- FOXO1 (forkhead box O1)
- SLC15A4 (solute carrier family 15 member 4)
- HBEGF (heparin binding EGF like growth factor)
- CHSY3 (chondroitin sulfate synthase 3)
- ALPK3 (alpha kinase 3)
- POGLUT1 (protein O-glucosyltransferase 1)
- SLCO2A1 (solute carrier organic anion transporter family member 2A1)
- OSBPL9 (oxysterol binding protein like 9)
- DIAPH1 (diaphanous related formin 1)
- LARGE-AS1 (LARGE antisense RNA 1)
- RRAD (RRAD, Ras related glycolysis inhibitor and calcium channel regulator)
- CHST3 (carbohydrate sulfotransferase 3)
- FBXO34 (F-box protein 34)
- DDIT3 (DNA damage inducible transcript 3)
- SLC66A1 (solute carrier family 66 member 1)
- STRIP2 (striatin interacting protein 2)
- DTX1 (deltex E3 ubiquitin ligase 1)
- DUSP8 (dual specificity phosphatase 8)
- RAD9B (RAD9 checkpoint clamp component B)
- OSBPL8 (oxysterol binding protein like 8)
- RND3 (Rho family GTPase 3)
- CREB5 (cAMP responsive element binding protein 5)
- CYRIA (CYFIP related Rac1 interactor A)
- ENAH (ENAH actin regulator)
- MAST4 (microtubule associated serine/threonine kinase family member 4)
- HSPB8 (heat shock protein family B (small) member 8)
- FNDC3B (fibronectin type III domain containing 3B)
- ARHGAP17 (Rho GTPase activating protein 17)
- MIDN (midnolin)
- ABHD2 (abhydrolase domain containing 2, acylglycerol lipase)
- SGMS2 (sphingomyelin synthase 2)
- TNFRSF12A (TNF receptor superfamily member 12A)
- MAP1B (microtubule associated protein 1B)
- ELF1 (E74 like ETS transcription factor 1)
- EIF2AK3 (eukaryotic translation initiation factor 2 alpha kinase 3)
- ST6GALNAC3 (ST6 N-acetylgalactosaminide alpha-2,6-sialyltransferase 3)
- VGLL2 (vestigial like family member 2)
- FAM110B (family with sequence similarity 110 member B)
- ZNF385B (zinc finger protein 385B)
- UBE2QL1 (ubiquitin conjugating enzyme E2 QL1)
- USP2 (ubiquitin specific peptidase 2)
- TGFB2 (transforming growth factor beta 2)
- MEDAG (mesenteric estrogen dependent adipogenesis)
- HEY1 (hes related family bHLH transcription factor with YRPW motif 1)
- CHD1L (chromodomain helicase DNA binding protein 1 like)
- LA16C-380H5.5
- GAREM1 (GRB2 associated regulator of MAPK1 subtype 1)
- USP28 (ubiquitin specific peptidase 28)
- EIF4E (eukaryotic translation initiation factor 4E)
- RP11-288C18.1
- PDE4D (phosphodiesterase 4D)
- TIMP3 (TIMP metallopeptidase inhibitor 3)
- SOCS6 (suppressor of cytokine signaling 6)
- CPEB4 (cytoplasmic polyadenylation element binding protein 4)
- PHLPP2 (PH domain and leucine rich repeat protein phosphatase 2)
- STX3 (syntaxin 3)
- XIRP1 (xin actin binding repeat containing 1)
- SERTAD1 (SERTA domain containing 1)
- SPEN (spen family transcriptional repressor)
- CD276 (CD276 molecule)
- B3GNT5 (UDP-GlcNAc:betaGal beta-1,3-N-acetylglucosaminyltransferase 5)
- KCNA2 (potassium voltage-gated channel subfamily A member 2)
- SLC17A5 (solute carrier family 17 member 5)
- XYLT1 (xylosyltransferase 1)
- AOX1 (aldehyde oxidase 1)
- ANGPTL2 (angiopoietin like 2)
- NR4A1 (nuclear receptor subfamily 4 group A member 1)
- WIPF3 (WAS/WASL interacting protein family member 3)
- TP63 (tumor protein p63)
- KLHL40 (kelch like family member 40)
- RRAGC (Ras related GTP binding C)
- UBR7 (ubiquitin protein ligase E3 component n-recognin 7)
- MAP3K9 (mitogen-activated protein kinase kinase kinase 9)
- ST6GALNAC1 (ST6 N-acetylgalactosaminide alpha-2,6-sialyltransferase 1)
- EIF5A2 (eukaryotic translation initiation factor 5A2)
- LRRC8B (leucine rich repeat containing 8 VRAC subunit B)
- AMD1 (adenosylmethionine decarboxylase 1)
- FLNC (filamin C)
- HSPA1B (heat shock protein family A (Hsp70) member 1B)
- THBD (thrombomodulin)
- MAFF (MAF bZIP transcription factor F)
- NFIL3 (nuclear factor, interleukin 3 regulated)
- MCOLN3 (mucolipin TRP cation channel 3)
- EEIG1 (estrogen-induced osteoclastogenesis regulator 1)
- LNX2 (ligand of numb-protein X 2)
- C22orf31 (chromosome 22 open reading frame 31)
- AEN (apoptosis enhancing nuclease)
- CBR3 (carbonyl reductase 3)
- CCDC136 (coiled-coil domain containing 136)
- KLHL29 (kelch like family member 29)
- PIM1 (Pim-1 proto-oncogene, serine/threonine kinase)
- ATF3 (activating transcription factor 3)
- FNIP2 (folliculin interacting protein 2)
- DUSP14 (dual specificity phosphatase 14)
- GSDME (gasdermin E)
- FILIP1 (filamin A interacting protein 1)
- NULL11
- ATP1A1-AS1 (ATP1A1 antisense RNA 1)
- PRKG1 (protein kinase cGMP-dependent 1)
- PPFIA4 (PPFI scaffold protein A4)
- RASSF5 (Ras association domain family member 5)
- PRKAG2 (protein kinase AMP-activated non-catalytic subunit gamma 2)
- KLF5 (KLF transcription factor 5)
- ZSWIM6 (zinc finger SWIM-type containing 6)
- KIF5C (kinesin family member 5C)
- RUBCN (rubicon autophagy regulator)
- JMJD6 (jumonji domain containing 6, arginine demethylase and lysine hydroxylase)
- CHST15 (carbohydrate sulfotransferase 15)
- SEC61A1 (SEC61 translocon subunit alpha 1)
- RARA (retinoic acid receptor alpha)
- ATP1A1 (ATPase Na+/K+ transporting subunit alpha 1)
- RP11-1114A5.4
- GOLGA7B (golgin A7 family member B)
- NR4A3 (nuclear receptor subfamily 4 group A member 3)
- SYNJ2 (synaptojanin 2)
- ANKRD1 (ankyrin repeat domain 1)
- ABCB4 (ATP binding cassette subfamily B member 4)
- NUFIP2 (nuclear FMR1 interacting protein 2)
- ARFGAP2 (ARF GTPase activating protein 2)
- ABRA (actin binding Rho activating protein)
- DCLK1 (doublecortin like kinase 1)
- SDC4 (syndecan 4)

Gene list: MGS465 Human male age21y vast lat after 12wk exercise post 4h resistance training v pre training GSE28422
Study: GSE28422
